Organism: Homo sapiens
Source: KnockTF
Method: differential expression after knockdown or knockout of a transcription factor or cofactor; direction is not given

Most changed genes, in the source's order (500):
A2M, ALB, INMT-MINDY4, SERPINA1, SLC14A1, ZNF516, FGA, ST6GALNAC3, STOX1, MEGF11, GUCY1B2, FBN3, TSHZ2, MFAP3L, DGKG, AGT, SIK1, CASC2, TAS2R3, OMP, TLR1, KLHDC7B, PKD2L1, TG, ADAMTSL3,
IGF2, TNC, ARSL, JAKMIP3, GDAP1L1, ARHGEF17, NPAS2, HSPB7, TMPRSS9, FANK1, ARK2C, MGC16275, TCL1A, CLIP4, PLEK, TMEM169, CFAP299, CBLN1, ARHGAP40, TMEM232, CALCRL, CCNP, RGMB, SCN4A, ZNF781,
ARMH3, KCNQ1, SLC6A4, PKD2, ZNF135, SLC9A9, ACSM2B, SAMD13, TMCC3, AQP9, IL33R, MYO1B, TNS3, SYCP3, C9orf153, ZNF594, VCAN, TCF24, FMN1, MSR1, CYP27A1, OLAH, AKNAD1, GNG2, STIMATE-MUSTN1,
TM4SF1, CCL27, OR2AT4, NSG2, H4C2, INHBE, CD79B, ARAP2, VASH1, SERPIND1, ENTREP2, PRPH2, NR5A1, N4BP2L1, SAMD14, ADAM18, FJX1, GPBAR1, LDLRAD2, CD302, FAM106A, PCDHGB3, LYPD4, ABCA10, ZNF497,
LILRA2, MASP1, FGF21, CDH1, FSTL4, COL20A1, ABCC11, MMP24, GDPD2, DSC3, SORL1, CCDC144BP, NLRP3, EML5, DNAH2, TMEM229B, HFM1, B4GALT6, DPEP1, SEMA3C, FGD2, GEM, PNPLA1, ODAD4, CSF3R,
UNC5B, IL5RA, MARVELD3, KCNK7, PCDHGA1, BEST1, MOV10L1, ENTPD1, TAFA2, TAC1, NTSR1, DPYSL3, TEKT3, ADCY4, SLC13A5, TDRD9, PITX2, CAGE1, NKX3-1, NPNT, IGDCC3, TNFRSF4, GGNBP1, NACA4P, SERPINC1,
LOC153684, TRPV6, PCDHGB2, IL20RB, DSE, VLDLR, UTS2, SBSN, NHLH1, LSP1, LHX3, PDE6B, SLC26A7, THSD4, SPAG6, PRR22, LOC100287042, DMGDH, LAMA2, GRIK5, SYT1, MMP2, MYO3A, HNF4A, HHLA2,
TSHZ3, DSG3, DSC1, ANKRD53, ANKFN1, RSPH1, TTC39C, OR2A20P, GATM, LRRTM4, FZD9, ZFP28, GVINP1, ESPNP, SIPA1L2, LRRTM1, TBC1D16, KLHL4, KIF12, CCDC110, ITGB2, LEMD1, JPH4, TSNAXIP1, SIGLEC6,
ETS1, CACNA1B, FBXO43, AFAP1L1, TTLL11, TMPRSS11B, CATSPER3, ATAD3C, KRCC1, BCAN, ZNF396, PGPEP1L, DMKN, EID3, ALCAM, SYTL5, RGS3, ABLIM3, TSSK3, PTPDC1, ATP1A2, DOCK3, CPE, NPR3, PDE4D,
FLVCR2, DAGLA, TRIM54, NLRP12, RGR, GRID2, LGI2, ADAMTS13, KIF26B, GABRB1, ALDH7A1, CXorf58, ZNF22-AS1, CMTM5, SLC49A3, IRS1, RBMXL2, UTF1, TTC9B, NR2F1, ZNF648, ZNF829, PALM2AKAP2, NOX5, LAMP3,
PYY, ZNF534, ASB15, HSF2BP, DDX43, IL18RAP, GNGT1, DRC3, MB, LENG9, ZFP41, DNAI7, PI16, RPA4, RPPH1, HECW2, FOXP3, IL5, PRDM12, SYN3, TMEM207, GPR20, POTEF, HSPA1B, MINAR1,
G0S2, CROCCP3, MAGI2, ZNF286B, XRCC2, SLC1A4, ITGA6, AADAT, POF1B, MYH15, GABRA2, MARVELD2, PLB1, MRGPRX2, ENPP1, LOC440028, CDHR4, FAM86DP, LOC257396, PLEKHA6, ZNF782, ABCC2, DUOX2, LMTK1, PCDHGA9,
APOA2, RRAGD, KLHL6, ZNF334, PCDHGA5, PCDHGA4, HMOX1, TNNC2, TMEM139, KRABD2, OR8A1, CNN3, TLCD2, RHOV, HIC1, TFPI2, HSPA1A, PMFBP1, PDZK1IP1, NCR1, TPPP3, ULBP1, KCNE3, ZNF347, GATA3,
SLC6A12, CLDN16, IGFBP5, KLK10, COL5A1, SPTBN5, RNF113B, RDH12, LRRTM2, CIMIP5, NPAS3, ACOXL, FCGR3B, SLC6A20, LRRC2, SCN3B, NOD2, BTNL3, S1PR5, GCNT1, ZNF793, SH2D5, COL4A6, ARHGEF33, PCDHGC3,
PCDHGA8, PCDHGB4, LOC100130950, ABHD15, FABP6, BRSK2, NBR2, IL2RB, CLCN1, LHB, PCDHGB1, CCRL2, GNRH2, ZNF385D, KCNT2, POTEE, KCNG1, TREML2, SLC6A9, LRRC27, RPH3AL, COL6A4P1, RPL32P3, COL21A1, CD101,
NAALADL2, DRC10, SLC16A10, SPARCL1, IZUMO2, TBC1D10C, PGBD3, ZNF311, DUSP1, CHAC1, RUNX3, CDHR2, KCNK2, PROX1, LOXL1, GNAT2, RAB33A, PPAN-P2RY11, FGD3, NEBL, STC2, GABRG3, SLFN13, NECTIN1, ITGA3,
MCM3AP-AS1, LOXL3, RORA, CUBN, SLC16A6, DSG1, RNF144B, FRAS1, DMRTC2, MCOLN2, EXTL1, SLC30A2, RHBDL2, SLC22A11, KCNJ4, TDRD6, SHC4, ZNF667, C1orf220, LTB, BMP10, ADM2, ZNF79, CD7, RTN4R,
RNF170, TMEM140, ANKMY1, PCDHGA6, ALPK1, ZNF70, THAP10, PARP8, SLAMF9, MCC, P4HTM, AKAP5, SV2B, LOC728752, ZNF521, TEKTIP1, C22orf46P, DSCR10, ANKAR, PABPN1L, C10orf71, HAS3, CSTA, MR1, SMPD3,
FAM47E, DLX1, ADA2, TMTC1, C9orf163, PSPH, TMEM125, AKAP3, TGIF2LX, S1PR3, ZNF41, C11orf52, MGAT5, MMRN2, DLGAP1, SLC38A3, RPS2P32, ADAMTS9, ANKRD24, SH3BP2, SYT11, PIH1D2, ADCY10, TP53, HLA-DPA1,
BBS12, PTPN22, USP51, HSPB6, PCK2, NCF4, C21orf58, EVI2B, ZNF75A, NMRAL2P, CNFN, PAQR8, AKNA, SLC7A2, IFFO1, LAMC3, HES2, NOTCH3, MACROH2A2, ZC3H12B, CKM, EPHX3, CHRNE, TNN, SEC16B

Perturbed factor: RBM15 (DataSet_02_143)
